helveticoside
Homo sapiens, Harmonizome dataset LINCS L1000 CMAP Chemical Perturbation Consensus Signatures

Set type: small molecule perturbation
Association: gene-small molecule associations by differential expression of gene following small molecule perturbation
Measurement: gene expression by L1000 assay

Increased expression (4):
TIPARP, PMAIP1, CCNA2, ATF3

Decreased expression (2):
HSPA8, MSRB1
